# Epigenetics Bacterial Membrane Vesicles GSE102923 1

Organism: Homo sapiens
Source: Enrichr library RNAseq Automatic GEO Signatures Human
Set type: genes differentially expressed between conditions of a GEO RNA-seq study

Up-regulated or higher (250):
ABCD1, ABHD17C, ABHD4, ADORA2B, AHCYL2, AHRR, ALDH1A3, ALDH3A1, AMPD3, ANGPTL4, ANO1, AQP3, ARHGAP21, ARHGAP26, ARHGAP32, ARHGEF2, ARHGEF4, ARL4C, ATOH8, ATP1B1, ATP2B1, ATP2B4, ATP6V0A1, B3GNT3, BAG1,
BCL3, BIK, BIN1, BIRC3, BMP4, BORCS5, CACNG8, CCL20, CCNJL, CCNP, CCSAP, CDC25B, CDK2AP2, CDK6, CDKN1B, CEMIP, CEMIP2, CHMP1B, CHPF2, CHRM1, CLCN3, CLIP2, CLK3, CMIP, CNOT8,
CNTNAP1, CPEB2, CPNE5, CREB3L2, CSK, CX3CL1, CXCL1, CXCL2, CXCL3, CYP1A1, CYP1B1, DDR1, DLGAP4, DNAJB9, DNAJC3, DSC2, DUSP4, EDC3, EFNB2, EHF, EPHB2, EPS8L3, EXOC3, FA2H, FAM174B,
FAM43A, FGFBP1, FHIP1B, FOSL2, GAREM1, GASK1B, GCLC, GCLM, GDF15, GJB2, GPRC5C, GPX2, GRAMD1B, HAS3, HELZ2, HERPUD1, HJURP, HMOX1, HRH1, HSH2D, HSPA5, IER3, IFFO2, IFNGR1, IGFL4,
IGSF3, INPP1, IQSEC2, IRAK2, IRF6, ITGA6, JMY, KDM5C, KDM7A, KHNYN, KIAA1217, KIF25, KIF3C, KIZ, KLF4, KLF9, KSR2, LAMA3, LAMB3, LGR4, LMO7, LONRF2, LRP5, LRP6, LRRC8A,
LTB, LYPD3, MAPRE3, MARCKS, MEAK7, MFSD2A, MID1, MKNK2, MTUS1, MUC13, MXD1, MYC, MYO1E, NAV2, NCOA7, NDRG1, NEDD9, NFKB2, NFKBIA, NKD1, NPHS1, NR4A2, OAF, OAS1, OPTN,
ORMDL3, OSBPL2, OTUB2, OVOL1, PARP4, PCK1, PDE4D, PDK4, PELI1, PHLPP1, PIK3CD, PIM3, PITPNM1, PLXNB3, PNPLA8, POR, PPARA, PPFIBP2, PRDM1, PRKCA, PROX1, PRR15, PSAPL1, PSD3, RAB3D,
RAB5B, RARG, RDH10, RELB, RETSAT, RHOU, RNF24, RP11-465B22.3, RXRA, SCARA5, SDCBP, SDCBP2, SEC24D, SEMA4B, SERINC2, SERPINB5, SERTAD2, SGK1, SH3PXD2A, SH3TC1, SLC16A13, SLC22A23, SLC23A2, SLC35C1, SLC45A4,
SLC52A3, SLC67A2, SLC6A19, SLC7A11, SLC9A1, SMAD3, SNX33, SORL1, SOS1, SOX9, SPDEF, SPRING1, SQSTM1, SRGAP3, STIM2, STON2, SYTL2, TAP1, TAPBP, TBX3, TFE3, TIPARP, TLE3, TMCC1, TMEM102,
TMEM134, TMEM184B, TMEM238L, TMTC2, TNFAIP3, TNFAIP8, TNFRSF1A, TNFRSF1B, TNIP1, TP53INP2, TPRA1, TPRG1L, TSC22D1, TSKU, TSPYL2, TUBB2A, UBE2H, UGT1A1, VAT1, VWA7, ZBED6, ZBTB38, ZBTB7C, ZC3H12A, ZMIZ1

Down-regulated or lower (250):
GGCT CLIC5 LDLR ME2 CDT1 DIS3L AC009302.2 CASP8AP2 GTF2H2 CACNG4 SF3A3 MND1 MCM3 CHAF1B ARHGDIB DSCC1 CNN2 TEDC2 SEPHS1 MMS22L ATAD5 TENT5B SLC7A7 MOCOS FDX1
SMC4 FHL2 DGAT2 JDP2 CNN3 CCNYL1 SHROOM3 AMOTL2 MCM8 VCL HPGD HMMR SPRYD7 NEMP1 TRIP13 ID2 CFAP20 CALD1 ZWINT USP18 HMGB2 CMAS FLVCR2 ARHGEF17 ZNF180
SPAG1 CCNE1 FER1L6 PHLPP2 PKDCC RTN4IP1 TACC1 MTARC1 HOOK3 EPHA2 MAP3K14 E2F1 BCL2L1 NOP58 LRRC1 IL17RB SRSF3 C1orf116 TSN LIMK2 SOCS2 ZYX RFC4 MAGEA2 ADAT1
CHAF1A SLC20A2 MTX2 INAVA MUCL3 WWC2 RAD51AP1 ACTG1 THBS1 OIP5 PKP4 WDHD1 MACC1 CHML KLHL23 BUB1 INTS8 DPH5 CENPK TSPAN4 WDR77 DTL ZNF607 CAPN13 POLA2
HNRNPDL TGM1 ECT2 KCNJ8 COBLL1 NPIPA5 SYT12 IKBKGP1 C6orf132 KRT18 HELLS NFYB GINS2 IRF8 TNS4 TEAD4 CLOCK PKP2 APBB2 KIRREL1 ZNF608 RAD51D ANXA3 CENPM AJUBA
NRF1 TNFRSF12A SRSF7 CCN2 BRCA1 PPL HAUS4 BRCA2 FGD3 PSAT1 NEIL3 SKA2 LATS2 POLE2 TIPIN TACSTD2 MYL12A RBBP4 E2F8 FANCI SHMT1 TOE1 XRCC3 CEP78 LACTB2
RHOB HNRNPA1P33 UHRF1 MCM4 SPTAN1 KLHL5 TAGLN ZMYND11 CTDSPL TIMM21 PEX3 CDC7 TMEM139 OSBPL1A SSB POGLUT3 ZNF367 C4BPB LRRC42 PLEKHA7 SCEL SEMA3A PRSS23 MAGI1 COMMD4
ANKRD1 PTPRR IL18 CLCN5 DCBLD1 RASSF7 SYDE2 SLC2A3 CCND1 CLSPN ARHGAP19 ICE2 U2SURP SCARA3 SBDSP1 SMC3 WBP4 UTRN RDX SPC24 PSMC3IP GPN3 ARID5B MSH6 RND3
MMP24 KITLG NR4A1 KNTC1 GADD45B MYL9 IFT25 COBL KLHDC7A SKP2 TPM1 TSPAN8 PTPN14 RHOBTB3 AC004381.6 RASSF10 AMOT ZNF699 HDHD2 TRPM7 DHCR24 GMNN CCN1 RPIA ZNF45
KRT80 RASL10B FUBP1 VEPH1 TCTA SRSF10 E2F7 PM20D2 WWC1 ENC1 MAB21L4 PDLIM1 NCAPD2 PPFIBP1 KANK2 MSH2 PDCD2 WEE1 MACROH2A2 DUS4L RANBP1 CENPU SLC20A1 PARP2 PCYT2

Study: GSE102923
